Organism: Homo sapiens
Source: Enrichr library RummaGEO DrugPerturbations 2025
Set type: genes differentially expressed after treatment with a drug or compound
Resource: https://rummageo.com/

Up-regulated or higher (1144):
ABCB1, ABCB6, ABCC1, ABCE1, ABCF1, ABCF3, ABHD4, ABRAXAS2, ABT1, ADAM17, ADH1C, ADRM1, AEN, AFF4, AFG2B, AGO3, AIFM2, AIM2, AIRIM, AK6, AKAP12, AKIRIN2, AKR1C1, AKR1C2, AKT1S1,
ALKBH1, ALKBH8, AMBRA1, AMPD3, ANK1, ANK3, ANKRD13C, AP1G1, AP4B1, APOL1, APOL2, AQP3, AREG, ARHGAP42, ARHGDIA, ARID4B, ARID5A, ARID5B, ARL14EP, ARL4A, ARMCX3, ARMCX6, ARRDC3, ARRDC4, ASCC3,
ASPH, ATAD3A, ATG12, ATG14, ATL2, ATOSB, ATP6V1B2, ATP6V1C1, ATPAF2, AUP1, B4GALT5, BABAM1, BACH2, BAG1, BAG2, BAG3, BAG5, BAIAP2, BANP, BAZ1A, BCAN, BCAR3, BCCIP, BCDIN3D, BCL11B,
BCLAF1, BIN1, BLTP3B, BMS1, BNIP1, BNIP3, BOLA1, BOLA2B, BRD1, BRD2, BRF2, BRIP1, BRIX1, BRPF3, BTK, BTN2A1, BYSL, C10orf88, C12orf43, C19orf84, C1orf116, C2orf78, C3AR1, C6orf62, C6orf89,
CAB39L, CALB1, CAND1, CAPN2, CARD6, CASC3, CASP10, CASP8, CASS4, CBLL1, CCAR2, CCDC117, CCDC121, CCDC137, CCDC138, CCDC174, CCDC86, CCDC9, CD80, CDC14A, CDC37L1, CDC42EP2, CDC5L, CDK11B, CDKAL1,
CDKL2, CDKN2AIP, CEBPZ, CENPO, CEP85, CEPT1, CERT1, CFL2, CHADL, CHORDC1, CHTOP, CIPC, CLEC1B, CLINT1, CLIP1, CLN3, CLSPN, CLSTN1, CLTC, CNKSR3, CNOT4, COA7, COIL, COPB1, COPS5,
CPEB2, CPEB4, CPNE1, CPPED1, CREM, CSF1, CSRNP1, CSTF1, CTNNB1, CTSD, CTSL, CUTC, CWC22, CWC25, CWF19L2, CXCL8, CXCR4, CYB561, CYB5R1, DAB2, DAPK3, DAPP1, DAXX, DCAF15, DCLRE1B,
DCP1A, DCUN1D3, DDRGK1, DDX1, DDX10, DDX18, DDX19A, DDX20, DDX23, DDX24, DDX27, DDX28, DDX46, DDX47, DDX52, DDX56, DEDD, DEDD2, DENND4A, DEPDC7, DHX15, DHX29, DHX30, DHX36, DHX37,
DHX9, DIPK1A, DIPK2A, DIS3, DMAC2, DMTN, DNAAF3, DNAJA1, DNAJA4, DNAJB4, DNAJB5, DNAJC11, DNAJC13, DNAJC2, DNAJC25, DNAJC5, DNASE1L1, DNMBP, DNTTIP2, DOHH, DOLPP1, DPCD, DPF2, DPH2, DPP9,
DRG2, DTD1, DUS2, DUSP12, DUSP13A, DUSP14, DUSP3, DUSP5, DUSP8, DVL2, DYRK1A, DYRK1B, EAPP, EARS2, ECD, ECM1, ECPAS, EEA1, EFHB, EHD2, EHMT1, EID3, EIF2AK3, EIF2B1, EIF2B4,
EIF2B5, EIF2S1, EIF3B, EIF4E2, EIF4G1, EIF4G2, EIF5, EIF5B, ELAC2, ELL, ELOA, ELOF1, ELOVL1, EMC3, EMG1, EPAS1, EPB41L1, EPC1, EPC2, EPS15L1, ERCC4, ERI1, ERMAP, ESF1, ESR2,
ETF1, ETV3, EWSR1, EXOSC10, EXOSC2, EXOSC9, EYA3, F5, FAH, FAHD1, FAM120B, FAM13B, FAM219A, FAM50A, FAM53C, FAM76A, FARSA, FARSB, FASTKD2, FASTKD5, FBN2, FBXO28, FBXO30, FBXO38, FBXW2,
FCHO2, FDX2, FERMT3, FILIP1L, FIP1L1, FIRRM, FLAD1, FLCN, FLNA, FOSL1, FOSL2, FOXE3, FOXO3B, FTH1, FTL, FTSJ3, FXR2, GABARAPL1, GADD45B, GALK2, GATC, GBE1, GBP2, GCFC2, GCLC,
GCLM, GCNT2, GEMIN4, GEMIN5, GEMIN6, GGNBP2, GGT1, GIN1, GLMN, GMEB2, GMPPA, GNL3, GNPDA1, GOSR1, GOSR2, GP6, GPANK1, GPATCH1, GPATCH3, GPATCH4, GPC1, GPR55, GRWD1, GSR, GTF2H1,
GTF2H2C, GTF3C1, GTPBP4, GUF1, GZF1, HAPSTR1, HARS1, HAUS2, HBA2, HBD, HBE1, HBEGF, HBP1, HBZ, HCFC1, HDAC4, HDIP1, HEATR1, HELB, HEPACAM2, HGD, HIC2, HMGXB4, HMOX1, HNRNPCL4,
HNRNPH2, HOXB2, HSD17B4, HSF2, HSP90AA1, HSPA1B, HSPA4, HSPB8, HSPH1, HTATIP2, HTRA3, HUS1, HYPK, IDE, IDS, IER3, IER5, IFITM10, IGBP1C, IGF1, IKZF4, IKZF5, IL10RA, IL13, IL1R1,
IMP4, INO80, INTS12, INTS2, INTS4, INTS6, INTS8, IP6K1, IPPK, IQCC, IRF7, IST1, ITGAX, ITPKC, ITSN1, IWS1, JMJD1C, JMJD4, JMJD6, JUN, KAT7, KATNAL1, KBTBD2, KCNS1, KDM3A,
KDM6A, KIAA0319, KIAA0753, KIF13A, KIF13B, KIF21A, KIFBP, KITLG, KLF11, KLF6, KLHL21, KLHL4, KLRC4, KNOP1, KRABD3, KRR1, KRT10, KRT18, KRT19, KRT8, KRTAP5-1, LAMB3, LARP4, LCOR, LCORL,
LDLR, LEPROT, LETM2, LIM2, LIMA1, LIN28B, LINS1, LIPH, LLPH, LMNA, LPCAT1, LPIN1, LRIF1, LRP12, LRRC41, LRRC8B, LSG1, LSM12, LTN1, LTV1, LUC7L2, LYAR, LYPLA2, LZTS3, MACO1,
MAFF, MAFG, MAFK, MAG, MAGEC1, MAML1, MAML2, MAP1S, MAP7, MAP7D1, MAPK1IP1L, MAPK8IP1, MAPK8IP2, MARCHF7, MBOAT7, MCL1, MCM4, MCM5, MCOLN1, MCPH1, MECOM, MED18, MED26, MED27, MEIOC,
MEPCE, METAP1, METTL13, METTL14, METTL16, METTL2A, METTL8, MGAT4B, MIER1, MIER2, MIX23, MKLN1, MLLT11, MORC2, MORC3, MPHOSPH10, MPHOSPH6, MPZ, MRM1, MRM3, MRPL32, MRPL35, MRPL36, MRPL46, MRPL50,
MRPL52, MRPS11, MRPS17, MRTFA, MSANTD4, MTERF1, MTMR10, MTPAP, MTREX, MTRF1L, MTRR, MTX1, MYBBP1A, MYNN, NAA15, NAA25, NAA35, NACAD, NAIF1, NAPG, NAT10, NAT8, NCF2, NCR3, NDUFAF1,
NDUFAF5, NDUFAF7, NDUFV3, NEDD4L, NEFH, NELFA, NES, NFKBIB, NFX1, NFXL1, NGDN, NGLY1, NIFK, NINJ2, NIP7, NKRF, NLN, NMT1, NOAZFP, NOC2L, NOC3L, NOC4L, NOCT, NOL11, NOL6,
NOL9, NOLC1, NOP16, NOP2, NOP56, NOP58, NOTCH4, NPC1, NPLOC4, NQO1, NQO2, NR1D2, NR1H2, NR2F2, NRDC, NRIP3, NSFL1C, NSRP1, NSUN2, NSUN3, NT5C2, NTMT1, NUFIP1, NUMBL, NUP107,
NUP153, NUP188, NUP88, OBI1, ODR4, OGFOD1, OSER1, OSGIN1, OTUD7B, OVGP1, OXA1L, OXSR1, PAF1, PAK1IP1, PALM3, PAPOLG, PARD6B, PARG, PARP2, PARP4, PBDC1, PCBP1, PCDHB16, PCYT1A, PDCD6IP,
PEAR1, PELI1, PELP1, PES1, PEX13, PEX14, PGBD1, PGR, PHACTR1, PHAX, PHF14, PHF23, PHIP, PHLDA1, PHLDA2, PHRF1, PHTF1, PI16, PIGW, PIP5K1A, PJA2, PKM, PLAA, PLB1, PLD6,
PLEKHF2, PLEKHO1, PLK3, PLOD3, PLPP3, PMPCA, PNO1, PNPT1, POLR1B, POLR2B, POLR3A, POMZP3, POU2F1, PPAN-P2RY11, PPIG, PPM1D, PPP1R10, PPP1R11, PPP1R12A, PPP1R15A, PPP1R27, PPP2R2A, PPP2R2D, PPP2R5B, PPP4R1,
PPP4R2, PPRC1, PPWD1, PRDM4, PRELID3A, PRKAR1B, PRMT5, PRPF38A, PRPF40A, PRR3, PRR5, PRRT3, PSMA3, PSMB2, PSMC5, PSMC6, PSMD1, PSMD11, PSMD12, PSMD6, PSME4, PTBP1, PTBP2, PTCD3, PTPN1,
PTPRJ, PTPRN, PTPRR, PTRH2, PUM3, PUS1, PUS3, PUS7, PWP1, PYDC1, PYGM, QTRT2, R3HCC1L, RAB11FIP1, RAB13, RAB18, RAB30, RAB33A, RAB5A, RAB7B, RAB8B, RAB9A, RAD18, RANBP10, RANBP3,
RARG, RARS1, RASSF1, RB1CC1, RBM22, RBM26, RBM28, RBM34, RBM4, RBM48, RBSN, RC3H1, RCHY1, RELA, RENBP, REPS1, RETSAT, REXO2, RFESD, RFFL, RFX3, RHBDD3, RHOH, RIC8A, RIMOC1,
RINT1, RIOK2, RLF, RLIM, RMI1, RMP64, RNASE7, RNASEL, RNF114, RNF145, RNF146, RNF169, RNF19B, RNF213, RNF25, RNF34, RNF40, RNF43, RO60, RP9, RPAP1, RPAP3, RPF1, RPF2, RPL22L1,
RPP30, RPS26, RPUSD2, RRAD, RRN3, RRP12, RRP15, RRP1B, RRP8, RRP9, RRS1, RSAD1, RSBN1, RSBN1L, RSF1, RSRC2, RUFY1, RYBP, S100A10, SACK1G, SAFB, SAMD8, SAP30BP, SAT2, SBK3,
SBSN, SCAF1, SCAF8, SCO1, SDAD1, SEC23IP, SEC24B, SEC62, SELENOI, SELPLG, SERPINE1, SERTAD1, SERTAD2, SETDB2, SF3A1, SF3B1, SF3B2, SF3B3, SF3B4, SGK1, SGSH, SH3BP5, SHCBP1, SHLD3, SHOC2,
SIGLEC9, SIRT1, SIRT6, SLC10A1, SLC10A3, SLC15A4, SLC17A8, SLC20A1, SLC20A2, SLC22A11, SLC25A25, SLC2A12, SLC30A1, SLC35A2, SLC38A3, SLC38A6, SLC3A2, SLC4A1AP, SLC5A11, SLC5A6, SLC61A1, SLC66A1, SLC7A6OS, SLC9A2, SLCO2B1,
SLFN14, SLU7, SMCHD1, SMG8, SMIM18, SMIM35, SMN1, SNAI1, SORT1, SP6, SPATA2L, SPATS2L, SPHK1, SPI1, SPMIP3, SPNS2, SPOPL, SPTY2D1, SQSTM1, SRC, SRFBP1, SRGN, SRP68, SRSF1, SRSF4,
SRSF7, SRSF8, SRXN1, STIP1, STK17B, STON2, STRN3, STX3, SUGP1, SUGT1, SURF6, SYNCRIP, SYNJ2, SYNRG, SYT12, TAB1, TAF13, TAF1A, TAF2, TAF5, TAF8, TBC1D15, TBCC, TBK1, TBL3,
TBXAS1, TDG, TDP2, TDRD12, TDRD3, TEAD1, TENT5B, TERF2, TFB2M, TFE3, TGFBR3, THADA, THAP3, THAP5, THAP9, THBD, THRAP3, THUMPD2, THUMPD3, TICAM1, TIMCC, TIMM10B, TIMM17A, TIMM21, TIMM29,
TIMM44, TJP1, TJP2, TLR6, TM4SF19, TMED6, TMEM126A, TMEM158, TMEM245, TMEM39A, TMEM87A, TNFAIP1, TNFRSF12A, TNFRSF1A, TNFRSF21, TNFRSF9, TNFSF9, TNNI3, TNRC6B, TNXB, TOE1, TOP3A, TOPORS, TOR1AIP2, TP53RK,
TPGS1, TRA2B, TRAF6, TRAFD1, TRAPPC10, TRIB1, TRIM13, TRIM23, TRIM27, TRIM69, TRIP11, TRIP4, TRIP6, TRMO, TRMT11, TRMT1L, TRMT61A, TRMU, TRPV2, TSC22D2, TSLIG1, TSLIG3A, TSR1, TSSC4, TTC1,
TTC4, TTI2, TUBA4A, TUBB, TUBB2A, TUBB3, TUT1, TWNK, TXN2, TXNDC2, TXNRD1, U2AF1, U2AF2, UBAP1, UBC, UBE2H, UBE2L3, UBE2O, UBFD1, UBL4A, UBQLN2, UBR2, UBXN8, UFD1, UGCG,
UNC50, UNK, UNKL, UPF2, URB1, URB2, URGCP, USP14, USP15, USP21, USP32, USP4, USP7, UTP11, UTP14A, UTP15, UTP18, UTP20, UTP23, UTP25, UTP3, VAC14, VCP, VCPIP1, VDAC2,
VDR, VEZF1, VGF, VMA12, VMP1, VPS11, VPS45, VPS50, VWA5A, VWA7, WAC, WASHC4, WDCP, WDR20, WDR3, WDR43, WDR46, WDR47, WDR48, WDR53, WDR74, WDR75, WDR77, WDR89, WHAMM,
WRAP53, WT1, XAB2, XPO6, YAF2, YJU2, YTHDC1, YTHDF2, YTHDF3, YWHAG, ZBED8L, ZBTB10, ZBTB17, ZBTB21, ZBTB38, ZBTB43, ZBTB45, ZC2HC1C, ZC3H13, ZC3H14, ZC3H18, ZC3H4, ZC3HAV1, ZC3HC1, ZCCHC10,
ZCCHC2, ZCCHC4, ZEB1, ZFAND5, ZFP36, ZFPM1, ZFR, ZKSCAN2, ZKSCAN4, ZMPSTE24, ZMYM5, ZNF14, ZNF143, ZNF160, ZNF207, ZNF212, ZNF217, ZNF232, ZNF254, ZNF263, ZNF267, ZNF280C, ZNF281, ZNF296, ZNF3,
ZNF317, ZNF335, ZNF34, ZNF343, ZNF35, ZNF41, ZNF436, ZNF440, ZNF451, ZNF469, ZNF485, ZNF490, ZNF507, ZNF557, ZNF593, ZNF619, ZNF622, ZNF628, ZNF629, ZNF646, ZNF653, ZNF654, ZNF668, ZNF669, ZNF721,
ZNF724, ZNF746, ZNF747, ZNF749, ZNF761, ZNF766, ZNF777, ZNF805, ZNF823, ZNF845, ZNHIT2, ZNHIT6, ZNRD2, ZNRF3, ZSCAN12, ZSCAN21, ZSCAN26, ZSWIM1, ZYX

Down-regulated or lower (531):
RTN4RL1, PLAG1, FANCI, MPHOSPH9, ZNF554, LYST, TRIM44, CELSR2, PCDHGB2, EHBP1L1, BCKDHB, RBCK1, TRANK1, ZNF862, ABCA4, VGLL4, CHRFAM7A, VHL, RALGAPA2, PSMB8, ACSL1, IL16, SLC12A7, SLC22A5, DCAKD,
SEL1L, C11orf24, KLHDC7B, BANK1, ANKRD63, GNG5B, NAA11, GDA, ZNF641, PTPRS, STK10, MLYCD, RESF1, PRKD1, DSC3, PFKFB2, ZFHX3, DOCK2, ELOVL6, DCHS2, ABHD2, CCDC122, SLC16A6, KCNH2, NUP210,
PLXNA2, IARS1, PLD4, TLCD2, CD46, EPX, MS4A4A, CRYBG2, H3C7, FAM168A, WIPI1, GLCE, HSD11B1L, RAD21L1, BCL2L11, PRSS12, ANPEP, NOX5, SPACA9, TESMIN, LYRM9, STAT5B, STAT3, SERINC2, ZNF541,
H2BC17, PTPDC1, SBF1, BTBD8, CCDC85C, TMLHE, NXNL1, C22orf23, FAM171A2, JAK1, MYO1E, WSCD2, BTBD2, CORO2A, MAP4K2, STXBP1, HMCN2, MLXIP, VPS13D, KCNJ11, PRKCH, RTKN2, MTCL2, EIF4E1B, LETMD1,
PYROXD2, NEK3, KRT3, PCK1, ZNF99, IL40, MYO1D, TTC39B, TMEM185A, TSPAN18, MAN2B2, PCYOX1L, LMOD1, MARK4, FOXP4, SUN2, PAX6, DNAH1, BTBD9, ACACB, ALPK1, HSH2D, CYFIP2, ITPKA, CLEC2D,
DNMT3A, TSPAN17, ABCA12, R3HDM2, ST3GAL1, FCHSD2, ANKRD24, SMIM38, RDM1, PLEKHA5, TDO2, SLC68A1, EVL, RGS18, ERBB2, DOCK9, IGF1R, APBA2, SCX, PGPEP1, KCNN1, EEF2K, ARMC12, ADGRB3, MANBA,
GRAMD4, POU4F2, LVRN, ARHGAP22, GNG2, SLC9C2, OTOGL, HFM1, ERO1B, ALDH5A1, HSPG2, RAG1, ZNF117, ARHGAP28, PABPC4, ALOX12B, TC2N, MCEMP1, NAV2, HEPH, GSE1, RBMS1, BLTP1, CENPE, SOX12,
NCSTN, ZNF595, CIMAP1D, PDE10A, GIT1, GLB1L2, ACADSB, EFHC2, AIG1, KLHDC4, GPR68, SCARF1, KLHL6, CAMKK2, BMX, PCNX4, P2RX1, ANKDD1A, ONECUT2, BIVM, FZD4, HGSNAT, TNRC18, TNFRSF10B, IQSEC2,
ASPNAT, EXOG, CR1, ARHGEF6, EPB41L2, TGOLN2, CYP4V2, DOCK6, CBFA2T3, MKNK2, HYOU1, FTCD, KIAA0319L, DOCK8, COL19A1, TMEM63B, NXPH4, TBC1D2B, NEB, NTN1, IGFBP4, DET1, MPP3, SFMBT2, WDFY4,
SEMA7A, RNF44, POU4F1, SMIM19, NCKAP1L, MYO16, NCAPG2, ANKS6, PDE11A, CMTM4, DMD, PTGS1, ITGA2B, TRIB2, N4BP3, FOXM1, SMAD6, STING1, TLN2, RBMS2, IFT140, TAS2R38, ATP1B2, SEMA4C, ADGRA2,
H6PD, UBXN10, P3H1, ABCA3, PPM1F, TRIM14, DMRT1, NSD2, CCDC92, CBX5, CFI, TRIM67, CA12, C20orf204, HNF1B, CLSTN3, F8, C6orf163, FBXO2, NKD2, SEMA6B, ODF2, KHNYN, KCTD15, TFR2,
ERBB3, CNOT6L, NBPF1, AURKC, KIRREL2, TIE1, ZNF792, OR2AT4, GTF2IRD1, NHLRC3, SLC25A34, KLF13, UGT1A7, TGM2, LGR6, DHRS11, PCYT2, LTBP1, TENM1, CTDSP2, EXOC6B, NBAS, TMPRSS4, COLEC11, ZMIZ1,
CLCN5, SPRN, SLTM, PPP1R26, MYO15B, BCL2L2, RAVER2, NIPAL1, TMEM218, USH1G, CLCNKB, E2F7, INPP4A, ZNF132, ZFP14, GALNT10, SERPINC1, KMT5A, ERAP1, ASB15, FBXO48, SCAPER, SPMAP2, VANGL2, CHCHD7,
BRCA1, ANKRD11, MAST4, MPRIP, MTCL3, CCDC188, TMPRSS9, SCAND3, SAP30L, DYNC2H1, HOXC12, SOCS4, SLC38A10, AGAP1, NOS1AP, PCSK9, ASRGL1, MYH10, NAV1, GDF11, OR1F1, BCAS3, CYP1A1, NHSL1, SEPTIN8,
PPARA, KIFC3, MMP17, GXYLT2, PRTN3, IRAK4, ZHX3, OR2B6, STAT5A, GZMH, PTGR3, RBP5, LARP1, ZFP90, CENPF, GALM, PIP4K2B, NYNRIN, ASIC1, CUL9, NPTXR, WDFY2, GLUL, SCMH1, ZP4,
CLTCL1, CD96, TLR2, TMC6, ZNF496, POTEI, ASTN2, ST8SIA6, GPR174, CEL, RELN, TIPE1, EMID1, RAB3B, FMNL3, BTN1A1, CSRP1, DYRK3, SESTD1, LGALS3BP, ITPR2, ID3, MYB, SLC35E2B, CD2,
ABCA8, COL18A1, ZNF677, EVI5L, ALOX15, ZNF738, ZNF75D, DEPDC4, MLC1, TENM3, ZNF367, ABI2, GSDME, DLX1, RBMX, VWDE, C10orf105, PACS2, PPIP5K1, KLHL36, MORN1, JAKMIP3, PPIC, JCAD, RIMS3,
TTYH3, B3GNT3, PRSS16, CHST12, YPEL2, PSTPIP2, TJP3, DDHD2, ATP2B4, TCP11L1, DENND11, TBCEL, GDPD3, C1orf226, PROC, DKKL1, PTPRB, CAST, SYNE3, TAPBP, SELENON, TMEM120B, QTGAL, SPTBN2, USP28,
VSIR, ATP2A3, LMO2, PGM3, LRP5, PCMTD2, PLCXD1, PVR, SUFU, MFAP3L, RTN4RL2, SRD5A1, IFTAP, DGKZ, DZIP3, ADTRP, TM6SF1, SORBS3, CEP164, RYR1, ENTPD5, TEKTIP1, VPS26B, PIK3C2B, CYP2R1,
TUBB4A, LARGE2, HOXB8, RUNX2, KIT, DHDDS, F2RL1, MLLT6, AKAP6, PPP1R9B, NUDT14, DAZAP1, UNC5B, MYO3B, ATF7IP2, LILRA2, MVB12B, ZNF30, NTRK1, RTP4, ETS1, SPAG6, FAR2, PIK3R2, FAM149B1,
PLCB2, CFAP418, TOP2A, SIRT5, C1D, AKAP5, MICAL2, SLC25A42, KLF7, HIP1, NEBL, MNX1, MATK, EPHX2, SCD, LAMP3, CDHR2, RPS6KA5, SLC25A23, SGK3, ZNF12, SENP7, NLRP6, GAS6, ESRP1,
CATSPER2, KLHL42, SLC24A1, DEUP1, KLHDC1, PPP1R16B

Gene list: GSE131649 6 V 7 HEMIN HUMAN
Study: GSE131649
